# AC-28-RT00_1uM

Organism: Homo sapiens
Source: Harmonizome dataset NIBR DRUG-seq U2OS MoA Box Gene Expression Profiles
Set type: drug perturbation
Association: gene-drug perturbation associations by differential expression of gene following drug perturbation
Measurement: gene expression by RNA-seq

Dose=1uM, N-[(3S)-3-amino-4-fluorobutyl]-N-[(1R)-1-[1-benzyl-4-(2,5-difluorophenyl)imidazol-2-yl]-2,2-dimethylpropyl]-2-hydroxyacetamide, Kinesin-Like Spindle Protein (KSP, Eg5) Inhibitors;Antimitotic Drugs targeting KIF11 (Novartis, 42641862)

Increased expression (530):
CDC20 MT2A TIMP1 KRT18 LGALS3BP SLC3A2 KRT17 PFN1 ADRM1 UPP1 PDLIM4 SDC4 CSRP1 TGM2 SNRPB GAPDH HRNR SMAGP TAGLN TOMM40 EIF6 SLC52A2 MT1E MRPS34 VGF
YDJC RUVBL2 ZYX CCNI RPL28 NOP16 PLEC RPS15 LINC02762 TROAP HSD17B10 IMPDH2 C11orf24 LSM7 RANGAP1 RHOG SNU13 EIF5AL1 ARPC4-TTLL3 VPS28 INSL4 COX8A TSPO KIFC3 MRPL12
ATP5F1D RHOF PHLDA2 LMNA RPS19BP1 RPS28 MTLN MAPKAPK3 ACD HMGA1 UBB TMEM147 SNRPD2 GNG5 ATP6V0B PHC2 EXOSC4 RNF145 ARFGAP1 RRP9 EPHA2 RPL37A TIMM13 CIB1 ITGA3
RPS2 HMOX2 NNMT ARC PYCR1 CCNB1 RPL18A SRMS KRT34 EIF4EBP1 ETV4 YIF1A SH3BGRL3 GALE CCL3 ZNF593 RPP21 RPS11 RANBP1 CIAO2B EIF3C OAZ1 PQBP1 PLAUR PPP1R14B
IFITM3 NUDC MAP2K3 IL18 FOSL1 TSSC4 ATG4B NELFB DVL1 CNN2 C19orf33 AVPI1 MAPKAPK2 NDUFS8 NIBAN2 TMBIM6 PIH1D1 IRAK1 PFDN2 UBE2S S100A6 SNRNP70 SCYL1 MRPL4 OGFR
DDX56 MT1H EIF3G TBCB TRAP1 C8orf33 KRTAP2-3 LAMTOR1 MLF2 EXTL3 NSUN5 AP2S1 GPATCH4 SMTN PIEZO1 FUS MFSD2B PSMB3 HSPA8 RHOC DYNLL2 NAA10 MPG SEC61A1 EHBP1L1
POLR2I MRPS26 PRELID1 FASTKD4 POLDIP3 MRPS2 PDRG1 LY6E AUP1 ZNRD2 CCDC85B FAAP20 PIMREG PSMC3 DUSP2 PES1 CLTB TMEM205 IL11 MIIP MRPL24 GAS2L1 FXYD5 GADD45GIP1 KCNH8
IMP4 WDR46 PLPP2 RRP1B NOC4L IFRD2 MZT2B LRRC59 TAF10 UBTD1 KCNN4 DDX39A MRPS25 PPM1F C8orf82 DNAJC11 TIMM44 PI4KB UQCC3 GRK6 DCXR SEMA4A NUP93 BOP1 RRP7A
SYTL3 RSL1D1 POLR2F NOSIP ARMC6 CLMB NOL6 PRR11 POLR3H PRPF19 EDF1 KRT6A ERCC1 CD320 TMEM109 CD59 FOSB SCAMP3 ATG101 MCRIP1 MRTO4 NOC2L PIM3 FXR2 CSRNP1
DHX37 SSNA1 B4GALT2 LSR LTBR SAMM50 CLIC1 POLR2C EMP3 MT1X NT5C SSR4 HSPBP1 PSMB6 OSBP2 FARSA CSNK2B SLC25A6 NDUFA13 PRPF31 SSR3 NOP10 KISS1 AHSA1 CTTN
BCL2L2-PABPN1 SPHK1 NPDC1 ZNF598 SLC1A5 IMPDH1 EMILIN2 BOLA2B KLF16 PPIF WDR74 GDF15 FUOM BAK1 AGRN METTL26 HYAL2 EFHD2 CSNK1E RPUSD1 SLC19A1 TRAF4 BIRC5 PUF60 RBM42
PXDN FAAP100 NCLN NDUFA3 SELENOM TIMM50 CAVIN1 INF2 PHB2 COMMD5 TRMT112 EVA1A NLE1 PLIN3 NHP2 NDUFS7 PA2G4 ACTN4 NTMT1 AURKAIP1 AGPAT2 IPO4 ZNF787 MRPS21 ASB1
DUS3L COX6B1 CENPB DNMBP MZT2A FKBP2 PELP1 CORO1B RNASEK CST3 BCL2A1 SYDE1 CDC34 TADA3 SRF HLA-E TRIB3 RER1 ITPRIP MAPK12 PPP1R35 CISD3 FBXW5 RPS27 PPIB
ELOB MRPL30 MYL9 HSP90AB1 EEF1AKMT4 MYDGF RALY PRMT1 ARFRP1 INSC RBM14-RBM4 FAM174C RFNG COPE MRPL13 CLUH SEMA7A SUN2 SGTA RPL14 ARHGDIA JMJD4 DNLZ GPAA1 GUK1
S100A9 HCFC1R1 TAGLN2 TMEM222 SLC66A2 CCDC86 HM13 PRRX2 MAFF INTS11 LIMK2 PITX1 YKT6 WWC1 YIF1B SSR2 RAC2 CLSTN1 IL4I1 ARL2 SLX1B ELOF1 CDC42EP1 IDH3G TSPAN4
SLC35F6 CDC42EP2 CAPN15 OCIAD2 PSMD3 KRI1 URM1 KRT81 TIMM17B HMCES COMMD4 PCSK7 SYT4 RBM38 RNASEH1 SCO2 NDUFB7 ASPSCR1 STUB1 RNASEH2A NME1 TANK CENPT BCAP31 TNNT1
MOGS YWHAB MAGI1 RBM8A TUFM LSM10 CLPTM1 WDR1 TAF6 TWF2 CBARP HGS MAZ NOP53 AGTRAP CXCL8 SLC25A39 FAU SIGIRR WDR18 ATAD3B PLOD3 DMKN GRAMD1B GLRX
FIBP SDHAF1 ITGA5 E4F1 SLC9A1 FSCN1 SLCO4A1 PTRH1 SSBP4 UCK2 GABRA3 PLEKHJ1 DUS1L AAR2 RAB43 MRPL52 ST3GAL4 PEF1 EIF3B ITPA TSPAN14 CEBPB UBA52 COPRS NECTIN2
C19orf53 CUEDC1 DAD1 RRP12 CCT3 TBL3 CDK2AP2 AURKA BCAR1 GPSM1 KIF22 CHMP6 SAA2 S100A2 TXNRD2 RHBDD2 POLR1D COX5B COTL1 RAB1B QSOX1 SURF2 HDGF TRMU ALDH1B1
CSF2 ATOX1 PLK1 JMJD6 MAF1 NFKBIB TNS4 MAD2L2 FLOT1 NEDD4L CHMP1A NR4A1 TM4SF1 TRAF1 PLOD1 RPS5 SZRD1 MBOAT7 NEIL2 CAPZB LBHD1 HMG20B CAPNS1 TEX264 PSRC1
PPAN-P2RY11 TACC3 CALM3 MCRIP2 BCL2L12 CORO7-PAM16 SRRT DNM2 TACC1 NPLOC4 MAP1S TPRA1 NTHL1 DPEP3 SAFB2 KIF2C TRAPPC3 TMEM160 CD82 SLC39A13 PTGES2 PTTG1 PAFAH1B3 SYNJ2 SCAND1
PLAU TRIM28 DVL3 ZNF316 TMBIM1

Decreased expression (747):
PCLAF, EDN2, TPM1, TPT1, CPA4, TRIR, DHRS2, MAGED1, HSPA1A, RRM2, STMN1, ARL6IP1, TOP2A, CALM2, CLPTM1L, MTHFD2, ERG28, EEF1A1, PCLO, CDC6, SMIM29, RPL5, PALLD, ESCO2, FEN1,
UBE2C, GABARAP, TMSB4X, NDN, RPS8, JPT1, NACA, SMAD7, HNRNPDL, NAP1L1, P4HA2, PLCXD1, TMEM37, RPS4X, APOBEC3B, BEX3, PFN2, SCD, PDLIM1, AMIGO2, TYMS, ACYP1, SUMO2, BNIP3L, MAB21L4,
YWHAQ, PITPNB, GLS2, RPL23, SLC38A2, MCM6, DUT, GNAS, EIF4G2, TRIM32, TCEAL8, MUSK, HOXB3, CDK2AP1, TGFB2, IRF2BP2, EIF4A2, DSN1, VMP1, TRIM37, MAGED4B, FAM111A, BMP4, PPP1CC, TCEAL2,
TNS3, KPNA2, KTN1, LIMS1, NPC2, SND1, RPL7, RBM3, CDC42EP3, SLBP, SUN3, CXCL14, C1orf198, CCNG1, NFKBIA, ZNF664, TOP2B, GADD45B, SEPTIN3, MAP1B, TPGS2, LOXL4, TP53INP1, CYB5A, GLO1,
LRRC37B, CFH, ZCCHC24, FHL2, NREP, ELOVL6, HNRNPD, RHOBTB3, DNAJB1, PMM1, CCNG2, ATP1B1, S1PR3, WNT11, JUND, EID1, SLC9D1, PPM1D, RPS12, CIAO2A, KANK2, TBC1D24, PSMA1, SRP14, BRK1,
RPS3A, GGCT, DDX17, CKAP5, TAF7, ACKR3, TUBA1C, BEX4, XPO1, MINDY4, SVIP, TSEN34, FSTL1, TRA2B, ZWINT, FBXO5, TAF9, ANXA5, RPS20, KHDRBS1, USP1, UBA2, MELK, RPL11, SELENOT,
WDR76, GINS2, NBPF1, MORF4L1, NUDT15, HINT1, DCLRE1B, CUL4B, RPS27A, MRFAP1, GOLGA4, XPC, SMAD6, RPS6, DAAM2, GXYLT1, RBM5, PLAC8, SDC2, PRAME, AHNAK2, TIAM2, CHML, POLR2M, ARL4C,
ZXDB, RFC5, ITPKA, CDK1, RPL9, RGS9BP, RPL12, C1QTNF2, PRKD3, LARP6, MAPK14, DNAJC1, NIPSNAP3A, KCNMB4, PXMP2, CMAS, AJUBA, RPL23A, MRTFB, ZCCHC9, ZBTB3, IER5, MTUS1, MYH10, ZBED4,
GP6, PTMA, RPL6, CTNNAL1, ELAVL1, ADNP, BAG2, SRSF3, FOXS1, AP3B1, ALDH9A1, LAPTM4B, ACYP2, HNRNPA2B1, NAB1, DERA, PRKRA, STARD4, TNNI3, UXT, CENPU, PRDX3, NMT2, FKBP1C, MGME1,
C4orf46, RNF187, HNRNPR, ST13, KIF3C, YTHDF3, VPS72, MAGEA1, MTA3, FBXO22, TUBB, ANXA10, ATAD5, ACSS2, UBE4B, PLCD1, CMTM8, GGA2, TMEM106C, NEFL, CAV1, RAB31, TIA1, CSTF1, RPL34,
AP1M2, RPS13, HDAC5, ENDOD1, MPHOSPH9, MCM7, MOB1A, CYCS, SLC12A6, RNF138, PHIP, NUP54, RPS23, KLHDC2, NSMCE4A, CAPZA1, CENPI, RARRES2, CSE1L, FAM20C, C11orf58, TGIF1, SHOC1, ARL6IP5, CDK4,
MATR3, CASP6, RPE, LCTL, INHBA, TMED5, CTNNA1, FECH, DBI, RAB9A, NCKAP1, MTHFD2L, RCAN2, CHAF1B, NKTR, CSRP2, SERPINE1, PIF1, COMMD8, DNAJC19, NUCKS1, BBX, C12orf75, IDH2, PNMA1,
DENND4C, RAB10, MAPK1IP1L, RAB7A, MAPK1, MTPN, SPG21, CSDE1, ACAA2, RPS27L, OXCT1, CKS1B, OLA1, ATRX, UBA3, SMIM7, RRAS2, MAGEA4, USP6NL, AKIP1, KATNAL1, UBE2I, PILRA, PPIC, UGP2,
TARDBP, SRSF2, QDPR, BEST1, EFR3A, ACTR2, ZMIZ1, SH3BP5, TMEM45A, UBE3A, SOX4, ARPP19, IL31RA, TMPRSS4, RBBP4, SCD5, FBXO9, BOD1L1, RPL27A, RAD54L, RUSC1, DDX5, PSIP1, SET, PPA1,
ARMC1, SCHIP1, DPYSL2, PAGE2, SEC11A, CKAP4, PUM2, ENAH, TANC2, PLCE1, SCX, EEF1D, PGRMC1, CCNL2, TMEM98, WFDC3, UBTD2, SPARC, SDHC, RFK, RPUSD4, AKR1B1, ST6GALNAC5, GNAI3, PDIA3,
TP53INP2, PEX2, LMCD1, SIN3A, ALOX5, RAB2B, PFDN1, ICMT, COL16A1, INPP5J, PGM1, AP3S1, PHTF1, CEP57, NEURL1B, CCNT2, MCM5, LRRN1, LOX, RPS7, C17orf75, TMPO, ZKSCAN2, IMPA2, TXNDC9,
CSTF2T, TGFBI, TRIM3, B2M, TBC1D2, HMGN3, FBXO7, LCMT2, TPD52, NDUFB2, OTULINL, E2F1, HNRNPA3, AZIN1, MCFD2, PANK3, HIBADH, TUSC3, ABHD8, ZCCHC3, UBAP2, NEDD4, HMGB2, STAU1, PTEN,
LSM14B, MSL1, SUPT7L, COX5A, PEX11B, ERBIN, CTSL, NIPA1, MPLKIP, HNRNPF, RAB11FIP4, ANP32E, PRPF38B, FTO, CAPRIN1, KCNH2, PKP2, UNG, TRIM16, TMSB15C, MIEF2, ELOVL5, NADK2, TMEM230, ALDH3A2,
ANP32B, PKD1L2, MXRA7, KCNK1, WDR7, TPST2, DAND5, CRIPT, GOPC, ARHGEF40, PGK1, TMEM106B, USP21, NCOA7, CNN3, CFDP1, TM7SF3, STRN, ZNF487, LDLRAD4, RNF213, CTDSPL2, CANX, TOR1AIP1, ARL4D,
ANXA7, GSTM4, SGCE, TMSB15B, IDH1, EHBP1, DHX40, ID1, BLOC1S5, RAP1A, IRS1, COIL, SGCB, RPL3, ZNRF2, ZNF395, CLTC, ZRANB1, CD46, MED14, EIF3I, VAMP1, NRG1, UHRF1, BMP5,
HDGFL3, STARD8, RNF103-CHMP3, BLOC1S6, SMCO4, BECN1, ARFGAP3, GPR146, CIRBP, MASTL, PGRMC2, NHSL2, ZNF704, ATP6V1A, SARAF, CHRAC1, RMI2, MCM3, CHMP2B, CENPM, RSRC2, SRSF9, KIF13A, FANCG, PRKDC,
HSPA1B, PLEKHA3, TMED10, ERH, CDKN2C, ISCU, PCNA, YIPF5, USP37, ATP6AP2, LRRC3, RGCC, UBR5, ZDHHC4, EPB41L1, UBE2E3, PGM2, C19orf81, NDC80, PAAF1, RHOBTB1, TCF19, SMAD2, ARHGAP11A, RASSF4,
CSTB, SECISBP2, FZD6, CREB3L4, POP5, ABLIM1, GDNF, RPS16, GXYLT2, PAPSS1, GPRC5A, YWHAH, HNRNPK, STARD7, PCDHB16, UQCRH, VPS41, ARL8B, C1D, C1orf174, TAOK1, QPRT, SLF2, RIN2, SOCS5,
SMIM19, TOMM70, NFE2L2, INPP5D, CSDC2, SMAD5, MRPL48, UBE2D1, EDIL3, SPPL3, ACBD5, NR2F2, CBX4, LFNG, APOLD1, MRPL57, TOPBP1, ERCC6L2, CXXC5, FAM111B, TCF7L2, PDIA6, MFAP1, CEP76, NXT1,
SEPTIN11, TMEM123, PSMA4, SKA2, DPY30, CTBS, GALNT1, MAGEA8, ARL3, PKN2, SERINC1, ADGRG1, HOXA7, FKBP1A, KBTBD4, TUFT1, COX14, PARP14, SRR, HPS3, CDC25C, ABCD4, NSA2, MARK1, NAPG,
PABPC1, SLC25A3, SCPEP1, SYTL2, ARLN, SLTM, CALM1, BCL11B, UBR7, EIF3L, DCBLD1, TBC1D12, SGMS1, PCNP, TSPYL1, TMEM116, TMEM167A, RBM4, STAC, SNRPA1, HDDC2, PLAG1, FUCA2, NDUFAB1, CLSTN3,
PPP1R21, SLC2A3, SRP9, UBXN2A, ABCD3, HNRNPH2, ITGAE, RNF20, GSN, PATL1, RAB23, GHITM, CPLANE1, OCLN, PRIMPOL, SRSF11, SNRPG, POLD3, SERPINB6, MB21D2, CBX2, VEZF1, RPS15A, APMAP, TRIM6-TRIM34,
TADA1, JPT2, SIVA1, SRFBP1, CCDC47, PARP1, NCOR1, TELO2, CREB3L1, RHOA, NBEAL1, GLYAT, CARHSP1, PMEPA1, CFL2, KLK6, ADGRB2, KRT10, PBRM1, ZSCAN12, PHF20L1, ZNF7, PPIA, NSD3, SLC35A1,
COQ7, FN3KRP, PINK1, DGCR8, BMERB1, CENPH, GTF3C6, KIF11, NDUFS4, HNRNPC, FAM171A2, INPP4B, KMT5B, NXN, CCNDBP1, HMGCR, PCCA, RAD23B, RTCA, ZNF608, VPS25, GLE1, GLI3, C1GALT1, SPSB3,
MESD, HOXA10, KANK1, SSBP2, ADD3, EIF2AK4, CDK2, TMEM200C, PRIM1, F2R, ITPRID2, CDC45, DYNLT1, GPC4, SOD1, QSER1, GALNT15, DYSF, ZC2HC1A, PTCD3, FZD4, GNB1

Link: https://pubchem.ncbi.nlm.nih.gov/compound/42641862
